GSE199606_6_v_7_csf2_mouse
Mus musculus (genes given as human orthologs), Harmonizome dataset RummaGEO Gene Perturbation Signatures

wt 4h lung sex female strain c57bl/6n treated ricin time (h) 4 wild type cells vs ko 4h lung sex female strain c57bl/6n treated ricin time (h) 4 csf2ra / cells (RummaGEO, )

Study: GSE199606
Link: https://rummageo.com/term-search?q=GSE199606
Set type: gene perturbation
Association: gene-gene perturbation associations by differential expression of genes across RNA-seq samples from NCBI GEO
Measurement: gene expression by RNA-seq

Decreased expression (25):
CD80, KCTD3, FNDC3B, HDGF, PAQR8, SEPTIN11, TBC1D2B, CAMK2D, MAFF, HSPB1, TUBB, CCDC188, MAPKAPK2, SLC25A25, OLR1, SELE, SMG5, ITGB6, SNX18, FABP1, H6PD, IER5, PLAC9, TMEM207, CCDC86
